# Sulconazole-1200 mg/kg in Corn Oil-Rat-Liver-5d

Organism: Rattus norvegicus
Source: Enrichr library DrugMatrix
Set type: genes differentially expressed in rat or human cells and tissues after a compound
Resource: https://ntp.niehs.nih.gov/drugmatrix/

Up-regulated or higher (300):
Rps10 Klf9 Itih3 Cmpk1 Timm8a1 Psme1 Pef1 C4bpa Tnfrsf12a Acox2 Azgp1 RGD1563521 Crb3 Gstt3 Atp5f1a Cyp51 Pbld1 Pacc1 Tprg1l Tmem208 Ahcy Idi1 Cul3 CES5 Glrx3
Nqo1 Timm10 Apoa5 Mgst1 Ube2g2 Nifk Clec4f Ephx1 Slc19a2 Rbm3 Rarres2 Amacr Rpsa Litaf Mvd Erp29 Tmem256 Lbp Ets2 Grhpr Stard10 Carhsp1 Tmem176a Tmem97 Tnfrsf1a
C1s C2 Rab17 Atp6v0b Psmb3 Pfdn1 S100a9 Hadhb Mrpl16 Psma4 Rnd2 Vdac2 Pcbp1 Pdk4 Txndc15 Zc3h15-ps3 A2m Pnrc1 Klkb1 Agt Cdc50a Rnf139 Selenop Rbis Acta2
Sdf2l1 Jmjd1c Uba2 Grpel1 Ebp Fdft1 Hebp1 Tgoln2 Pabir1 Hmox1 Psmd4 Psme2 Mrps33 Tmbim6 Psmb9 Churc1 Etf1 Emc3 Phb2 Rpp14 Ugdh Tspan3 Dram2 Cyp7a1 Cyp2a2
Echdc2 Parp16 Cyp3a23-3a1 Srd5a1 Serpina3n Ctla2a Tyrobp Cfi Sult1e1 Hmgcr Fads1 Lamp1 Fam237a Tmed7 Aspg Txn1 Jak3 H1f0 Mfsd2a Cavin3 Atp6ap2 Apoa2 Abhd17c Serpina10 Insig2
Ftcd Gngt2 Chka Acsl3 Dstn Cpt1a Oaf Rbbp7 Cyp1a2 Lgals3 Psme4 Psmd12 Sdcbp Ndufv2 Stat3 Sccpdh Slc38a3 Serpina11 Lamtor2 Psma6 RGD1565157 Rnf130 Selenof Csrp1 C5l1
Enc1 Serping1 Psma5 UGT1A6 Tsku Comt Rps20 Hspa8 Cxcl1 Sephs2 Psmb10 Clu Kat2b Dohh Trappc6a Tceal8 Gckr Srxn1 Fam76a Scp2 Msmo1 Slc22a18 Vmp1 Sdf4 Rbp1
Orm1 Psma2 Tagln2 Serpina7 Emc2 Adamts1 Mrpl9 Lurap1l Mrpl32 C13h1orf115 Exosc4 Cdh17 Tmem53 Psmc2 Mpnd Inmt Slc25a25 Cd302 Ninj1 Prxl2b Eif5 Tmem205 Ifrd1 Lypla1 Hp
Hspa5 Ndufa3 Serpina3c Pfdn5 Mrps7 RGD1309362 Ethe1 Asgr1 Ndfip1 Ube2l6 Hsd17b6 Rcl1 Ttn Ndufa5 Ugt2b15 Cp Sar1b Abca8a Ltap1 SULT1C1 Apcs Tmem254 Rida Mrps23 Plbd2
Zfp354a C1qa Hspe1 Lrpap1 Cebpd Gsta2 Tmem223 Hibadh Upb1 Cyp3a18 Tfam Gcgr Fgb Mpc1 Fcna Pcolce P2ry2 HIAT1 Stap2 Hmgn1 Psmb7 Cd74 Dnaja2 Slc22a1 Ubl3
Psmb4 Bkgd Bsg Ndufb8 Ube2b Hspb8 Alas1 Pmvk Sod2 Asgr2 Acss2 Aifm1 Zfand6 Apoe Sub1 Npc2 Msrb1 Nit2 Ctsl Fmo5 Retreg1 Rnls Nme2 Nae1 Ldhal1
Sds Commd6 Ppp2ca Gck Vtn C1qb Cstb Cyp2c6 Mrpl53 Tmem135 C1qc Lcn2 Hadh Pccb Akr1a1 Nudt4 Oas1k Tbca Rps17 Itih4 Pon1 Ccl6 Sc5d Nipsnap3a C3

Down-regulated or lower (300):
Snrnp25 Alad Pet100 Pgam1 Acsl1 Hal Rack1 Hspb3 Bckdhb Prodh2 Fmo1 Mgat3 Eif4g2 Prkd3 Rps11 Urah Mpst Copa Akr1d1 Ctdsp1 Timm23 Rai14 Use1 Pfkfb1 Dus1l
Sec11a Ndufb10 Ndufa10l1 Cox14 Sult2a1 Ces1c Trnt1 Tmed10 Kcna2 Mrps5 Prlr Ugp2 Prdx1 Slc37a4 Map2k5 Bzw1 Eif3g Arf4 Pklr Btf3 Fem1b Gne Rps3a Atp5mc3 Plg
Sult1a1 Crot Fez2 Fabp1 Acadm Apoc1 Slco2b1 Depp1 Gldc Hnrnpm Prdx2 Rpl21 Txnip Fbxo9 Acy1 Atp5f1c Serpina3m Cdh1 Gsta3 Otc Cops9 Hand1 Rpl32 Ghdc Slc2a2
Gars1 Acadl Perp Manf Katnbl1 Cyp2c22 Cth Gnmt Mrps24 Acsl4 Tspan31 Kynu Fabp7 Hsd17b2 Stt3b Tm4sf4 Banf1 Spp2 Naxe Pemt Pah Hao2 Acaa1b Reln Slc27a2
Sigmar1 Smpd1 RGD1561181 Papss2 Dab2ip Decr1 Xpo7 Pecr Uqcrh Apoa1 Bri3 Inhbe Canx Ca3 Cyb5a Hrg Ndufb5 Fth1 Vps51 Tmed2 C4bpb Prg2 Tent2 Tcp1 Tacr1
Lgals8 Mrpl10 Rpl6 Slc25a3 Cisd3 Sparc Adi1 Mrpl28 Dusp2 Mif Nfe2l2 Cyp2c11 Akr7a3 Alb Acaa2 Pnp Gjb1 Akr1c14 Sod1 Rpl10a Pgap6 Cycs Mbl1 Cox5a Eif3h
Cyp2f4 Suclg1 Popdc2 Yrdc Urod Npm1 Rps19 Faap24 Papss1 Rps15 Gclm Cisd1 Nsdhl Pon2 Ibsp Mat1a Dio1 Pkdcc Pgk1 Rps8 Sptbn1 Rnase4 Capn15 Tpt1 Ldha
Acadvl Lhpp Gnpnat1 Pdia4 Tmed9 Isca2 Nedd4 Abcb6 As3mt Qprt Nrep Glul Slc7a9 Ssr3 Prph Dapk1 Polr2i Osgin1 Ccdc126 Atp5po Nme3 Aadac Ppp1r3c Hacl1 Rnf10
Nptxr Haao Dhtkd1 Cela1 Abcc6 Glyatl2 LOC120101643 Pck1 Ndufb11 Plk2 Tst Prelid1 Gclc Ubl4a Fetub Pts Lamp2 Thada Dnajc15 Mtch2 Gamt Ddc Atp5pb Jade1 Slc6a13
Adh1c Agxt2 Pgrmc1 Cdip1 Abhd14b Sdhd Arhgef19 Rrp7a Cxcl12 Rab5if Rpl39 Macrod1 Tubb4b Hmga2 Pttg1ip Abcb11 Acox1 Osbpl9 Asic3 Hsbp1 Retsat Prdx4 Mtarc2 Aox1 Ptgis
Herpud1 Csad Id3 Ptgr1 Top1 G0s2 Cyp4f6 Cpn1 Vkorc1 Serpind1 Aldh3a2 Khk Slc10a1 Cox7b Ang Klc4 Mtarc1 Crem Serf2 Hprt1 Lage3 P4hb Slc25a30 Ufsp2 Rps6
Gc Pdia3 Gbe1 Zfp36l1 Stmp1 LOC100125365 Tspan12 Tat Rpl10 Nlgn2 Mst1 Dhrs1 Cdo1 G6pc1 Stac3 Mrfap1 Sec11c Glod5 Eci3 Ccdc47 Spcs3 Pitpnb Psmg1 Pebp1 Cyp2e1
